Gene set: CPC006 HCC515 24H-tyrphostin ag 1478-56.78
Species: Homo sapiens
Database: Enrichr library LINCS L1000 Chem Pert
Set type: genes differentially expressed after treatment with a drug or compound
Resource: https://clue.io/

Up-regulated or higher (69):
- TRIM13 (tripartite motif containing 13)
- CRTAP (cartilage associated protein)
- ENSA (endosulfine alpha)
- TAX1BP1 (Tax1 binding protein 1)
- EDEM3 (ER degradation enhancing alpha-mannosidase like protein 3)
- EZH1 (enhancer of zeste 1 polycomb repressive complex 2 subunit)
- H4C1 (H4 clustered histone 1)
- GTSE1 (G2 and S-phase expressed 1)
- PCDH1 (protocadherin 1)
- ENTPD1 (ectonucleoside triphosphate diphosphohydrolase 1)
- PACSIN3 (protein kinase C and casein kinase substrate in neurons 3)
- ETV2 (ETS variant transcription factor 2)
- CAV2 (caveolin 2)
- APBA1 (amyloid beta precursor protein binding family A member 1)
- CCDC87 (coiled-coil domain containing 87)
- NFKB2 (nuclear factor kappa B subunit 2)
- EPOR (erythropoietin receptor)
- RFPL2 (ret finger protein like 2)
- SPEN (spen family transcriptional repressor)
- C2CD5 (C2 calcium dependent domain containing 5)
- DMRT1 (doublesex and mab-3 related transcription factor 1)
- CBFA2T3 (CBFA2/RUNX1 partner transcriptional co-repressor 3)
- PSG1 (pregnancy specific beta-1-glycoprotein 1)
- FSCN1 (fascin actin-bundling protein 1)
- DSG1 (desmoglein 1)
- DST (dystonin)
- PCK2 (phosphoenolpyruvate carboxykinase 2, mitochondrial)
- CCL25 (C-C motif chemokine ligand 25)
- ACTN2 (actinin alpha 2)
- CBLL1 (Cbl proto-oncogene like 1)
- GDI2 (GDP dissociation inhibitor 2)
- LGI1 (leucine rich glioma inactivated 1)
- FBN1 (fibrillin 1)
- CALM1 (calmodulin 1)
- IKZF1 (IKAROS family zinc finger 1)
- HPRT1 (hypoxanthine phosphoribosyltransferase 1)
- AGFG2 (ArfGAP with FG repeats 2)
- RALBP1 (ralA binding protein 1)
- ENPEP (glutamyl aminopeptidase)
- DNMT3L (DNA methyltransferase 3 like)
- CCNA2 (cyclin A2)
- THAP11 (THAP domain containing 11)
- CROCC (ciliary rootlet coiled-coil, rootletin)
- AKR1C2 (aldo-keto reductase family 1 member C2)
- DSE (dermatan sulfate epimerase)
- MAIP1 (matrix AAA peptidase interacting protein 1)
- CELSR3 (cadherin EGF LAG seven-pass G-type receptor 3)
- BTF3P11 (basic transcription factor 3 pseudogene 11)
- DENND2D (DENN domain containing 2D)
- HK1 (hexokinase 1)
- PKP3 (plakophilin 3)
- C5 (complement C5)
- ABRAXAS2 (abraxas 2, BRISC complex subunit)
- PRKAG2 (protein kinase AMP-activated non-catalytic subunit gamma 2)
- ASRGL1 (asparaginase and isoaspartyl peptidase 1)
- EIF3A (eukaryotic translation initiation factor 3 subunit A)
- RPS6 (ribosomal protein S6)
- ADCY2 (adenylate cyclase 2)
- ADGRD2 (adhesion G protein-coupled receptor D2)
- CHEK2 (checkpoint kinase 2)
- RPA2 (replication protein A2)
- DNAH3 (dynein axonemal heavy chain 3)
- BUB1 (BUB1 mitotic checkpoint serine/threonine kinase)
- EEF1D (eukaryotic translation elongation factor 1 delta)
- DCAF10 (DDB1 and CUL4 associated factor 10)
- HS2ST1 (heparan sulfate 2-O-sulfotransferase 1)
- SDHAF3 (succinate dehydrogenase complex assembly factor 3)
- CRTAC1 (cartilage acidic protein 1)
- GABBR2 (gamma-aminobutyric acid type B receptor subunit 2)

Down-regulated or lower (179):
ABCC6, ABCC8, ACAA2, ACAD8, ACTB, ACTR5, ADAM17, ADAMTS7, ADCK2, ADCY1, ADGRA2, ADGRE3, ADRB2, AGRN, AHCYL2, AKR7A3, AKT1, AKT2, AKTIP, ALAD, ALOX12, ALOX12B, ALX3, AMACR, AMD1,
ANKRD2, ANXA5, AP4S1, APAF1, APPBP2, AQP1, AQP7, ARAP3, ARHGAP19, ARHGAP22, ARHGAP26, ARL1, ARMC8, ARRB2, ASB8, ASIC2, ASTN1, ATP1A1, ATP2C1, ATP5F1C, ATP5MG, ATP5MJ, ATP8B4, ATXN2L, AURKA,
B4GALT3, BCL2L10, BCL6, BHLHE40, BTD, BTF3, C19orf53, C2, C22orf46P, C7, CA4, CACYBP, CALR, CAPNS1, CAPRIN1, CARMIL1, CCDC81, CCL5, CCNF, CD36, CD47, CDC16, CDC42EP4, CDH18, CDKL5,
CDKN2D, CDV3, CEP170, CES3, CHD7, CHD9, CHP2, CHRNA4, CIAO3, CLDN7, CLEC4M, CLN3, CLN8, CLTC, CLU, CNOT4, COL10A1, COL11A2, COL16A1, COL4A3, COL4A6, COL5A1, COMMD8, COMT, COPZ1,
COX5B, CPNE6, CREBZF, CRISP3, CRK, CXCL1, DAXX, DCAKD, DDAH1, DLX4, DNAH6, EED, EGFR, EHMT1, EML3, F11R, FAM13A, FAM149A, FAM149B1, FAM153A, FAM215A, FOLH1, FRAT2, FXYD3, FYN,
GABRG2, GAPDH, GAS7, GFI1B, GM2A, GMPR2, GNA11, GPATCH1, GPATCH3, GPX7, GRN, GTF3C2, GTPBP4, GUCY1A2, H2AC4, H2AC6, H2AC8, H2BC8, H4C4, HLA-DMA, IARS2, IKBKE, INAVA, ITIH4, KIF14,
KIFBP, LINC01558, LINC01565, LSR, MACF1, MBTPS1, MIA2, OXCT1, PPP1R13B, PRPF18, PSMG1, PTPRC, PUF60, PXN, RPL39L, SACK1E, SGF29, SH3BP5, SLC37A4, SMNDC1, SPAG7, TEX41, TFAP2A, TFDP1, TRAM2,
VAT1, WASF3, XBP1, ZC2HC1C
